Organism: Homo sapiens
Source: Harmonizome dataset CMAP Signatures of Differentially Expressed Genes for Small Molecules
Set type: small molecule perturbation
Association: gene-small molecule associations by differential expression of gene following small molecule perturbation
Measurement: gene expression by microarray

Increased expression (100):
- MDM2 (MDM2 proto-oncogene)
- INHBE (inhibin subunit beta E)
- EGR4 (early growth response 4)
- BRME1 (break repair meiotic recombinase recruitment factor 1)
- CD48 (CD48 molecule)
- NR3C1 (nuclear receptor subfamily 3 group C member 1)
- H2BC8 (H2B clustered histone 8)
- H2BC11 (H2B clustered histone 11)
- EDN1 (endothelin 1)
- KIR2DL1 (killer cell immunoglobulin like receptor, two Ig domains and long cytoplasmic tail 1)
- ARHGAP1 (Rho GTPase activating protein 1)
- BHLHE40 (basic helix-loop-helix family member e40)
- DUSP1 (dual specificity phosphatase 1)
- TSC22D3 (TSC22 domain family member 3)
- H4C8 (H4 clustered histone 8)
- TEX14 (testis expressed 14, intercellular bridge forming factor)
- NFATC1 (nuclear factor of activated T cells 1)
- IRF1 (interferon regulatory factor 1)
- TRMT1 (tRNA methyltransferase 1)
- DIO2 (iodothyronine deiodinase 2)
- MBNL2 (muscleblind like splicing regulator 2)
- MX1 (MX dynamin like GTPase 1)
- H2BC17 (H2B clustered histone 17)
- H3C7 (H3 clustered histone 7)
- CNTN5 (contactin 5)
- RUNX1 (RUNX family transcription factor 1)
- HBEGF (heparin binding EGF like growth factor)
- LILRB3 (leukocyte immunoglobulin like receptor B3)
- GEM (GTP binding protein overexpressed in skeletal muscle)
- MYL10 (myosin light chain 10)
- IFIT1 (interferon induced protein with tetratricopeptide repeats 1)
- SLC7A11 (solute carrier family 7 member 11)
- MXD1 (MAX dimerization protein 1)
- PTGDS (prostaglandin D2 synthase)
- BTN3A1 (butyrophilin subfamily 3 member A1)
- TXNIP (thioredoxin interacting protein)
- H2BC10 (H2B clustered histone 10)
- GM2A (ganglioside GM2 activator)
- DNAJC4 (DnaJ heat shock protein family (Hsp40) member C4)
- CD83 (CD83 molecule)
- BIRC3 (baculoviral IAP repeat containing 3)
- BAZ2A (bromodomain adjacent to zinc finger domain 2A)
- PMAIP1 (phorbol-12-myristate-13-acetate-induced protein 1)
- SCLY (selenocysteine lyase)
- ARC (activity regulated cytoskeleton associated protein)
- MAFF (MAF bZIP transcription factor F)
- PLA2G6 (phospholipase A2 group VI)
- LRRC37BP1 (leucine rich repeat containing 37B pseudogene 1)
- NR4A1 (nuclear receptor subfamily 4 group A member 1)
- H3C2 (H3 clustered histone 2)
- JCAD (junctional cadherin 5 associated)
- MPZ (myelin protein zero)
- CD47 (CD47 molecule)
- KLF2 (KLF transcription factor 2)
- ATF3 (activating transcription factor 3)
- L3MBTL1 (L3MBTL histone methyl-lysine binding protein 1)
- MAPK14 (mitogen-activated protein kinase 14)
- ITGA8 (integrin subunit alpha 8)
- STS (steroid sulfatase)
- ERO1B (endoplasmic reticulum oxidoreductase 1 beta)
- PPP1R15A (protein phosphatase 1 regulatory subunit 15A)
- APBA2 (amyloid beta precursor protein binding family A member 2)
- TRBC1 (T cell receptor beta constant 1)
- FGFR3 (fibroblast growth factor receptor 3)
- KIF21B (kinesin family member 21B)
- HOXA1 (homeobox A1)
- KLF6 (KLF transcription factor 6)
- E2F5 (E2F transcription factor 5)
- QTGAL (queuosine-tRNA galactosyltransferase)
- EGR1 (early growth response 1)
- SCNN1B (sodium channel epithelial 1 subunit beta)
- JUN (Jun proto-oncogene, AP-1 transcription factor subunit)
- PER1 (period circadian regulator 1)
- ACAP1 (ArfGAP with coiled-coil, ankyrin repeat and PH domains 1)
- AKR1C1 (aldo-keto reductase family 1 member C1)
- JUNB (JunB proto-oncogene, AP-1 transcription factor subunit)
- ABCG4 (ATP binding cassette subfamily G member 4)
- FOS (Fos proto-oncogene, AP-1 transcription factor subunit)
- NDST1 (N-deacetylase and N-sulfotransferase 1)
- SLC25A30 (solute carrier family 25 member 30)
- PNMA3 (PNMA family member 3)
- DDIT3 (DNA damage inducible transcript 3)
- IRS2 (insulin receptor substrate 2)
- EMP3 (epithelial membrane protein 3 (MAM blood group))
- IL1B (interleukin 1 beta)
- IFIT2 (interferon induced protein with tetratricopeptide repeats 2)
- FOSB (FosB proto-oncogene, AP-1 transcription factor subunit)
- HMOX1 (heme oxygenase 1)
- RGS2 (regulator of G protein signaling 2)
- EGR2 (early growth response 2)
- CFAP69 (cilia and flagella associated protein 69)
- TMEM59L (transmembrane protein 59 like)
- FABP3 (fatty acid binding protein 3)
- XIAP (X-linked inhibitor of apoptosis)
- GSTP1 (glutathione S-transferase pi 1)
- TNFAIP3 (TNF alpha induced protein 3)
- FBXW10B (F-box and WD repeat domain containing 10B)
- ETS2 (ETS proto-oncogene 2, transcription factor)
- GRIK5 (glutamate ionotropic receptor kainate type subunit 5)
- HOXB5 (homeobox B5)

Decreased expression (97):
- ZFHX4 (zinc finger homeobox 4)
- NLRX1 (NLR family member X1)
- IFT22 (intraflagellar transport 22)
- PMCHL1 (pro-melanin concentrating hormone like 1 (pseudogene))
- FKBP8 (FKBP prolyl isomerase 8)
- AXIN1 (axin 1)
- CAPN5 (calpain 5)
- MST1R (macrophage stimulating 1 receptor)
- MTCP1 (mature T cell proliferation 1)
- GNL3LP1 (G protein nucleolar 3 like pseudogene 1)
- MTHFD2L (methylenetetrahydrofolate dehydrogenase (NADP+ dependent) 2 like)
- ARPIN (actin related protein 2/3 complex inhibitor)
- DBF4B (DBF4B-CDC7 kinase regulatory subunit)
- KLRG1 (killer cell lectin like receptor G1)
- XRCC2 (X-ray repair cross complementing 2)
- STIM1 (stromal interaction molecule 1)
- ACTL8 (actin like 8)
- BAHD1 (bromo adjacent homology domain containing 1)
- CA11 (carbonic anhydrase 11 (inactive))
- GINS4 (GINS complex subunit 4)
- PCDHB3 (protocadherin beta 3)
- SUN2 (Sad1 and UNC84 domain containing 2)
- POLH (DNA polymerase eta)
- ZNF804A (zinc finger protein 804A)
- MBTD1 (mbt domain containing 1)
- SUZ12P1 (SUZ12 pseudogene 1)
- ZNF205 (zinc finger protein 205)
- GPR143 (G protein-coupled receptor 143)
- RSPH14 (radial spoke head 14 homolog)
- GTF2H3 (general transcription factor IIH subunit 3)
- FAM131A (family with sequence similarity 131 member A)
- GRAMD1C (GRAM domain containing 1C)
- SLC2A11 (solute carrier family 2 member 11)
- MAP4K2 (mitogen-activated protein kinase kinase kinase kinase 2)
- ALPK1 (alpha kinase 1)
- CDK18 (cyclin dependent kinase 18)
- MFSD11 (major facilitator superfamily domain containing 11)
- DGAT1 (diacylglycerol O-acyltransferase 1)
- SLC9A2 (solute carrier family 9 member A2)
- WDR76 (WD repeat domain 76)
- ERN2 (endoplasmic reticulum to nucleus signaling 2)
- SPON2 (spondin 2)
- NME5 (NME/NM23 family member 5)
- ZNF611 (zinc finger protein 611)
- ANP32A-IT1 (ANP32A intronic transcript 1)
- DFFB (DNA fragmentation factor subunit beta)
- LHX6 (LIM homeobox 6)
- TUBA3C (tubulin alpha 3c)
- GLB1L (galactosidase beta 1 like)
- SLC68A1 (solute carrier family 68 member 1)
- ZNF423 (zinc finger protein 423)
- NACA4P (NACA family member 4, pseudogene)
- DTX2 (deltex E3 ubiquitin ligase 2)
- GUSBP3 (GUSB pseudogene 3)
- HNRNPA3P1 (heterogeneous nuclear ribonucleoprotein A3 pseudogene 1)
- ERCC4 (ERCC excision repair 4, endonuclease catalytic subunit)
- RALGPS2 (Ral GEF with PH domain and SH3 binding motif 2)
- PACS1 (phosphofurin acidic cluster sorting protein 1)
- TEP1 (telomerase associated protein 1)
- PMP22 (peripheral myelin protein 22)
- DNAI4 (dynein axonemal intermediate chain 4)
- VEZT (vezatin, adherens junctions transmembrane protein)
- ABHD18 (abhydrolase domain containing 18)
- ACADS (acyl-CoA dehydrogenase short chain)
- TMPRSS4 (transmembrane serine protease 4)
- RAB3IL1 (RAB3A interacting protein like 1)
- LRRC37A3 (leucine rich repeat containing 37 member A3)
- NAA80 (N-alpha-acetyltransferase 80, NatH catalytic subunit)
- ZFHX2 (zinc finger homeobox 2)
- ZNF136 (zinc finger protein 136)
- ZNF652 (zinc finger protein 652)
- MRPL52 (mitochondrial ribosomal protein L52)
- KIAA0319L (KIAA0319 like)
- ZNF721 (zinc finger protein 721)
- NOS1AP (nitric oxide synthase 1 adaptor protein)
- SPSB1 (splA/ryanodine receptor domain and SOCS box containing 1)
- PDE12 (phosphodiesterase 12)
- SERPINF1 (serpin family F member 1)
- LDAF1 (lipid droplet assembly factor 1)
- BTBD8 (BTB domain containing 8)
- SHFL (shiftless antiviral inhibitor of ribosomal frameshifting)
- KIF13A (kinesin family member 13A)
- FAM86C1P (family with sequence similarity 86 member C1, pseudogene)
- OPA3 (outer mitochondrial membrane lipid metabolism regulator OPA3)
- USB1 (U6 snRNA biogenesis phosphodiesterase 1)
- TBKBP1 (TBK1 binding protein 1)
- LINC00597 (long independently transcribed non-coding RNA 597)
- ARHGAP10 (Rho GTPase activating protein 10)
- APLP1 (amyloid beta precursor like protein 1)
- ALOX15 (arachidonate 15-lipoxygenase)
- CHKB (choline kinase beta)
- CATSPERZ (catsper channel auxiliary subunit zeta)
- SPINK5 (serine peptidase inhibitor Kazal type 5)
- LOC202181
- SLC9A7 (solute carrier family 9 member A7)
- PRRG4 (proline rich and Gla domain 4)
- UPK2 (uroplakin 2)

Gene set: propofol-3386
